Pasireotide (acetate)_SK-MEL-2
Homo sapiens, Harmonizome dataset Tahoe Therapeutics Tahoe 100M Perturbation Atlas

Pasireotide (acetate) perturbation in SK-MEL-2 cell line (Tahoe Therapeutics)

Set type: drug perturbation
Association: gene-drug perturbation associations by differential expression of gene following drug perturbation
Measurement: gene expression by RNA-seq

Increased expression (100):
DST, NRG3, AKAP12, LSAMP, NLGN1, IGFBP3, SFTPA2, IMMP2L, SERPINA3, EHBP1, RAD51B, HSP90AA1, ASPH, ANGPTL4, MAML3, RPS6, SIPA1L1, HSP90AB1, LINGO2, AGAP1, FHIT, HNRNPU, IGF1R, SPTBN1, TMTC2,
ZBTB20, FNDC3B, AHNAK, EEF1A1, ATXN1, RRBP1, CFAP20DC, PDE4D, PPFIBP1, SVIL, GOLGB1, MSI2, SP100, PFKFB4, CHST11, DIP2C, RNF213, LPP, B2M, IFI6, TMSB10, CTBP2, CUX1, PARP14, IFI44L,
KTN1, FMNL2, PTMA, PTPRM, IFI16, TPI1, BICD1, ARHGAP5, MAGI3, MAGI2, IGF2BP2, PKM, LRMDA, HDAC9, HNRNPA2B1, EIF2AK2, HDAC4, PLAT, AUTS2, ATRX, NFE2L1, TAS2R14, SOX6, FUS, ATP1A4,
TM4SF1, PITPNC1, DENND1A, ENO1, CNKSR3, MACF1, MYH9, ARID1B, VEGFA, ZBTB38, MDGA2, FRMD4A, OGA, TOB2, APOD, TPM3, NAV1, CTNNA1, SYNE2, PRELID2, CNIH3, SLC39A11, VIM, IFIT3, MTHFD1L

Decreased expression (100):
HSPA5, ICAM1, GAPDH, TXNRD1, HSP90B1, EIF1, CXCL8, TENM1, SQSTM1, ERO1A, FN1, MT2A, SPAG9, NEDD4L, FMN1, TSC22D2, CD44, CLINT1, ANKRD1, ELL2, SREBF2, NAMPT, VDAC1, ACTG1, FTL,
GOLGA4, TFG, GARS1, TFPI2, EXT1, ADAM17, PABPC1, CLTC, RAB7A, ANLN, NAV2, SEC24A, UBA6, ARL6IP1, BRWD3, LOC112694756, MAPK8, PPP2CA, ATP13A3, CALU, MAP1LC3B, CANX, SLC25A36, CLIP4, SUCO,
GNAI3, ITGB1, UBR4, WSB1, POTEF, ZC3H15, BIRC6, G2E3, CRIM1, RTN4, PSMD14, TOP2A, ANKRD28, GLS2, SEC22B, OSBPL9, USP3, ABI1, NFKBIZ, TMEM41B, HIF1A, NDFIP1, ERBIN, FAM13B, FOXJ3,
PNPLA8, RLF, EPG5, GAS2L3, STARD4, WASF2, TAF1D, RHOA, NUP58, ECT2, PGK1, ARF1, BTAF1, PTPN12, UPP1, KIF4A, KPNA2, SCD, SLC25A5, TPX2, CENPE, NPM1, NGLY1, TMEM39A, RPL39
